# Map2k3 Selective cardiac induced overexpression of the a constitutively mouse GSE3530 sample 987

Organism: Mus musculus
Source: Enrichr library Gene Perturbations from GEO
Set type: genes differentially expressed after knockdown, knockout, mutation or overexpression of the named gene
Resource: http://www.ncbi.nlm.nih.gov/geo/

Up-regulated or higher (301):
1110002E22Rik, 1200016E24RIK, 3000002C10Rik, 3110040M04Rik, Abra, Acta1, Actn2, Adam9, Alas2, Alpk3, Amfr, Ankrd1, Ankrd23, Anxa5, Aox1, Apoe, Arl6ip5, Arpc3, Aspn, Atg13, Atp1b1, B2m, Bag3, Bambi, BC023105,
BC094435, Bgn, Bhlhe40, Bnip3, C1qa, C3, C4b, Cacna1c, Cap2, Capn2, Casq1, Cat, Ccdc80, Ccl21a, Ccl8, Ccn2, Cd34, Cd74, Cdh2, Cdv3, Cebpb, Cfd, Cfh, Cfl2, Ciao2b,
Cilp, Cited2, Clic5, Clip1, Col1a2, Col4a2, Comt, Cox19, Cox6a2, Cpe, Crispld2, Cryab, Csrp3, Cst3, Ctnna1, Ctsd, Ctsl, Cyb5r3, Cygb, Dcn, Ddit4, Dennd5a, Depp1, Des, Dnaja4,
Dnajb4, Dsp, Eef1a1, Eef1a2, Eef2, Eif3a, Eif4a1, Eif4b, Emp1, Enah, Esr1, F2r, Fabp3, Fat1, Fbln2, Fgl2, Fhl1, Flnc, Fstl1, Gabarap, Gabarapl1, Gapdh, Gask1b, Gbp10, Gbp6,
Glul, Gm13363, Gm13889, Gm6788, Golga4, Gpam, Gpi1, Gpx1, Gpx3, Grk5, Gsn, Gsta1, Gvin1, Gyg1, H1f2, H2-K1, H2-Q6, H2-T11-ps, Hba-a2, Hbb-b1, Hbegf, Hint1, Hk1, Hsp90aa1, Hsp90ab1,
Hspa1a, Hspa1b, Hspa8, Hspb1, Hspb2, Hspb6, Hspb7, Dap, Ier3, Ifitm3, Igfbp5, Igfbp7, Igkv6-23, Igkv8-30, Igtp, Iigp1, Inppl1, Ints4, Ipo5, Irgm2, Ivns1abp, Kcnj14, Kif5b, Klhl41, Kpna2,
Lclat1, Ldb3, Ldha, Limch1, Lmod2, Lnx1, Lrrc2, Ltbp4, Lum, Ly6a, Ly6c1, Lyz1, Lyz2, Malat1, Maoa, Map1lc3a, Map3k20, Map4, Mccc1, Meox1, Mfap5, Mgp, Micu2, Mif, Mknk2,
Mmp2, Morf4l2, Msn, Msrb1, Mt2, Mtus1, Mxra8, Myh6, Myh7, Myl1, Myom1, Myot, Naa50, Ndrg2, Neat1, Nedd4, Nexn, Nfe2l1, Nmrk2, Npm1, Nppa, Nppb, Nr4a1, Nrap, Nuak1,
Nucleolin, Otud1, P4hb, Pabpc4, Pakap, Pam, Pcyox1, Pde4dip, Pdk4, Pdlim3, Pdlim5, Pfn1, Pi16, Picalm, Pkig, Pkp2, Plaat3, Plet1os, Plpp1, Popdc3, Postn, Ppia, Ppp1r3c, Prkar1a, Prkg1,
Prnp, Prune2, Prxl2b, Psmd8, Lars1, Pmp22, Pygb, Rbp1, Rcan1, Resf1, Rhob, Rhobtb1, Rhoc, Rnase4, Rnf115, Rpl10, Rpl12, Rpl3, Rplp1, Rps23, Rps5, Rrad, Rtn4, S100a1, Selenow,
Serinc1, Serpinb6a, Serpinb6b, Serpine1, Serpinf1, Serping1, Sgcg, Shisa3, Slain2, Slc35f5, Slc38a2, Slc6a8, Sorbs1, Sorbs2, Sparcl1, Spcs3, Sprr1a, Sqstm1, Srp54a, Svil, Synpo2, Synpo2l, Tacc2, Tcap, Me1,
Tecrl, Tgm2, Tgtp1, Thbs4, Tmem144, Tmem176b, Tnfrsf12a, Tnip1, Trim54, Tsc22d3, Ttn, Tuba1a, Txlnb, Txnip, Ubb-ps, Ubc, Ube2d3, Ubxn1, Usp28, Usp47, Vcp, Vgll2, Vim, Wnk1, Xaf1,
Xirp1

Down-regulated or lower (299):
2310061I04Rik, 3930401B19Rik, 6720475J19Rik, Abcc9, Abracl, Acaa2, Acadm, Acadvl, Acat1, Aco2, Acot7, Acta2, Actr3b, Ak1, Aldh6a1, Anapc13, Ank1, Ano10, Antxr2, Apbb1, Aplnr, Apobec2, Apoo, Aqp1, Arl2bp,
Asb10, Asb15, Asb2, Atp5f1a, Atp5f1c, Atp5f1d, Atp5f1e, Atp5mc1, Atp5mc3, Atp5me, Atp5mf, Atp5mj, Atp5mk, Atp5pb, Atp5pd, Atp5pf, Atp5po, Bckdhb, Bod1, Bsg, C1qbp, Ca14, Casq2, Cav1, Cavin2,
Ccng1, Cd81, Chchd1, Chchd10, Cisd1, Cish, Ckm, Clasp1, Clu, Cluh, Coq2, Coq8a, Coq9, Cox4i1, Cox5a, Cox5b, Cox6a1, Cox6b1, Cox6c, Cox7a1, Cox7a2, Cox8b, Coxfa4, Crip2, Cs,
Cyc1, Decr1, Dgat2, Dhrs7c, E430024C06RIK, Ech1, Echs1, Eci1, Eci2, Efnb3, Egln1, Ei24, Eif3f, Eif4a2, Emc2, Eno3, Epas1, Ero1a, Etfa, Etfb, Fah, Fam174b, Fdx1, Fgf13, Fh1,
Fhl2, Fkbp4, Fmc1, Fndc5, Fsd2, G0s2, Gatd3a, Glrx5, Cycs, Gm10221, Gm10268, Gm13430, GM3601, Gm6402, Gm8225, Gm9790, Gmnn, Gmpr, Gng11, Got1, Gpd1l, Gstk1, Gstp1, Hacd1, Hadh,
Hibadh, Higd2a, Hmgb3, Hopx, Hrc, Hspa5, Hspd1, Htra1, Idh2, Idh3a, Idh3b, Idh3g, Iqschfp, Iscu, Kdg4, Ldhb, Lmod3, LOC100503721, LOC100505088, Lpin1, Lsm3, Maob, Mcee, Mdh2, Mgst3,
Micos10, Mlf1, Mmadhc, Morf4l1-ps1, Mov10l1, Mpc2, Mrpl2, Mrpl30, Mrpl39, Mrpl42, Mrpl55, Mrps35, Psap, Mtfp1, Myadm, Myl7, Mylk4, Naa20, Ndrg4, Ndufa1, Ndufa10, Ndufa11, Ndufa12, Ndufa13, Ndufa2,
Ndufa3, Ndufa5, Ndufa6, Ndufa7, Ndufa8, Ndufa9, Ndufb10, Ndufb11, Ndufb2, Ndufb4, Ndufb5, Ndufb6, Ndufb7, Ndufb8, Ndufb9, Ndufc1, Ndufs1, Ndufs2, Ndufs3, Ndufs6, Ndufs7, Ndufs8, Ndufv2, Ndufv3, Nme2,
Nnt, Nrp1, Nudt4, Nudt8, Oat, Oaz1, Obscn, Pacsin2, Pah, Pdcd5, Pdhb, Pgam2, Pgap4, Pgm5, Phb1, Phyh, Pkm, Polr2m, Popdc2, Ppm1k, Ppp2r3a, Pptc7, Prdx3, Prdx5, Ptgds,
Ptgr3, Pxmp2, Pygm, Qdpr, Rab3a, Rap1gap2, Rbpms2, Rcan2, Reep5, Retreg1, Rhot2, Rnaset2a, Romo1, Rpl3l, Rpl7a, Rpl9, Rplp0, Rps18-ps6, Rps2, Rps27rt, Rps29, Rps8, Rsph3b, Rtl8a, Samm50,
Sar1b, Saraf, Sdha, Sdhb, Sdhc, Sdhd, Slc25a11, Slc25a3, Slc25a34, Slc25a4, Slirp, Smyd2, Sod2, Sord, Srl, Ssr3, Stard7, Sucla2, Suclg1, Suclg2, Sumo2, Tcaim, Timm23, Timm44, Tle5,
Tma7, Tmem147, Tmem50b, Tmem65, Tmem70, Tmx1, Tnni3, Tomm5, Tsc22d1, Tspan13, Ttll1, Tuba4a, Tuba8, Uba52, Unc45b, Uqcr11, Uqcrb, Uqcrc1, Uqcrc2, Uqcrfs1, Vdac2, Vdac3, Vegfb, Yipf7

Study: GSE3530
